Organism: Homo sapiens
Source: Harmonizome dataset Tahoe Therapeutics Tahoe 100M Perturbation Atlas
Set type: drug perturbation
Association: gene-drug perturbation associations by differential expression of gene following drug perturbation
Measurement: gene expression by RNA-seq

Increased expression (100):
ITGA2, FNDC3B, SAMD4A, DSCAM, EXT1, MYH9, TRIO, ERBIN, FN1, MYO6, EFNA5, LPP, AKAP13, ZSWIM6, DCBLD2, PTK2, PPARD, PDLIM5, LIMCH1, GBE1, KDM6A, DUSP10, TMF1, RCOR1, FHIP1A,
SMURF1, ELL2, LMO7, MACF1, GPCPD1, MICAL3, FNIP1, MYO5B, VCL, DTNA, VMP1, MYO1E, ITCH, CTNND1, USP9X, UBE2H, EEF1A1, FBXO32, TENT2, CCNL1, OCLN, ZNF148, RASA2, GLS2, GRB10,
CDC73, JMJD1C, APLP2, KMT2E, FBXO34, TPM3, MDM2, VGLL3, COPA, GOLGB1, MBOAT2, TMEM39A, TMEM165, MAP3K9, RAI14, NIPBL, AFF1, FAM3C, CLTC, BLTP1, KLC1, CDCP1, ZNF644, RALGPS2, KDM2A,
IGF2BP2, ARHGAP20, PGBD5, NRIP1, ANKRD17, TUFT1, SH3RF1, ERRFI1, ARIH1, USP15, PICALM, NR3C1, HNRNPC, MCU, CTBP2, SEC23A, PTPN12, DST, ABTB2, MSN, TJP1, PATJ, CHD1, SREK1, PSME4

Decreased expression (100):
- FTL (ferritin light chain)
- HSPA5 (heat shock protein family A (Hsp70) member 5)
- GAPDH (glyceraldehyde-3-phosphate dehydrogenase)
- PTMA (prothymosin alpha)
- HSP90B1 (heat shock protein 90 beta family member 1)
- TMSB10 (thymosin beta 10)
- TPT1 (tumor protein, translationally-controlled 1)
- ERO1A (endoplasmic reticulum oxidoreductase 1 alpha)
- S100A6 (S100 calcium binding protein A6)
- RPL35A (ribosomal protein L35a)
- RPLP1 (ribosomal protein lateral stalk subunit P1)
- HMGA1 (high mobility group AT-hook 1)
- S100A10 (S100 calcium binding protein A10)
- MT2A (metallothionein 2A)
- ACTG1 (actin gamma 1)
- RPL23 (ribosomal protein L23)
- NDRG1 (N-myc downstream regulated 1)
- RPL8 (ribosomal protein L8)
- PABPC1 (poly(A) binding protein cytoplasmic 1)
- RPS19 (ribosomal protein S19)
- RPS8 (ribosomal protein S8)
- RPLP0 (ribosomal protein lateral stalk subunit P0)
- RPLP2 (ribosomal protein lateral stalk subunit P2)
- RPS23 (ribosomal protein S23)
- NUCKS1 (nuclear casein kinase and cyclin dependent kinase substrate 1)
- RPL34 (ribosomal protein L34)
- G0S2 (G0/G1 switch 2)
- RPL12 (ribosomal protein L12)
- IFI27 (interferon alpha inducible protein 27)
- ZFP36L1 (ZFP36 like 1 zinc finger CCCH-type)
- FAM162A (family with sequence similarity 162 member A)
- ISG15 (ISG15 ubiquitin like modifier)
- IFITM3 (interferon induced transmembrane protein 3)
- EIF1 (eukaryotic translation initiation factor 1)
- RPS3 (ribosomal protein S3)
- RPS6 (ribosomal protein S6)
- VIM (vimentin)
- CTNNB1 (catenin beta 1)
- RPS29 (ribosomal protein S29)
- RPS13 (ribosomal protein S13)
- RPL32 (ribosomal protein L32)
- RPS14 (ribosomal protein S14)
- CALM1 (calmodulin 1)
- HSP90AA1 (heat shock protein 90 alpha family class A member 1)
- SLC38A1 (solute carrier family 38 member 1)
- TMSB4X (thymosin beta 4 X-linked)
- RPS25 (ribosomal protein S25)
- CALM2 (calmodulin 2)
- RPS24 (ribosomal protein S24)
- TM4SF1 (transmembrane 4 L six family member 1)
- LDHA (lactate dehydrogenase A)
- RPL28 (ribosomal protein L28)
- RPS27A (ribosomal protein S27a)
- S100A9 (S100 calcium binding protein A9)
- UQCRB (ubiquinol-cytochrome c reductase binding protein)
- GNAS (GNAS complex locus)
- BHLHE40 (basic helix-loop-helix family member e40)
- RPL9 (ribosomal protein L9)
- CSTB (cystatin B)
- LAMB3 (laminin subunit beta 3)
- RPL19 (ribosomal protein L19)
- RPL36 (ribosomal protein L36)
- UBC (ubiquitin C)
- ANXA2 (annexin A2)
- UPP1 (uridine phosphorylase 1)
- COXFA4L3 (cytochrome c oxidase associated subunit FA4L3)
- ENO1 (enolase 1)
- RPL11 (ribosomal protein L11)
- RPS27 (ribosomal protein S27)
- RPL27A (ribosomal protein L27a)
- RPS10 (ribosomal protein S10)
- PKM (pyruvate kinase M1/2)
- CALR (calreticulin)
- HNRNPA2B1 (heterogeneous nuclear ribonucleoprotein A2/B1)
- GARS1 (glycyl-tRNA synthetase 1)
- TPI1 (triosephosphate isomerase 1)
- LY6E (lymphocyte antigen 6 family member E)
- RPS21 (ribosomal protein S21)
- RPL31 (ribosomal protein L31)
- RPL38 (ribosomal protein L38)
- HMGB1 (high mobility group box 1)
- IFITM1 (interferon induced transmembrane protein 1)
- RPS5 (ribosomal protein S5)
- RPL37 (ribosomal protein L37)
- MYL12A (myosin light chain 12A)
- RPL36A (ribosomal protein L36a)
- RPL37A (ribosomal protein L37a)
- SQSTM1 (sequestosome 1)
- IFI6 (interferon alpha inducible protein 6)
- WSB1 (WD repeat and SOCS box containing 1)
- LGALS1 (galectin 1)
- IFI16 (interferon gamma inducible protein 16)
- RPL18 (ribosomal protein L18)
- RPS11 (ribosomal protein S11)
- EEF1D (eukaryotic translation elongation factor 1 delta)
- DDIT4 (DNA damage inducible transcript 4)
- NPC2 (NPC intracellular cholesterol transporter 2)
- RAD21 (RAD21 cohesin complex component)
- GPX4 (glutathione peroxidase 4)
- PGK1 (phosphoglycerate kinase 1)

Gene set: Vismodegib_NCI-H2347
Vismodegib perturbation in NCI-H2347 cell line (Tahoe Therapeutics)
